# BRD-K53423944_6-[4-(3-chlorophenyl)piperazin-1-yl]-3-cyclohexylpyrimidine-2,4(1H,3H)-dione_A375_6.0_h_10.0_um

Organism: Homo sapiens
Source: Harmonizome dataset LINCS L1000 CMAP Signatures of Differentially Expressed Genes for Small Molecules
Set type: small molecule perturbation
Association: gene-small molecule associations by differential expression of gene following small molecule perturbation
Measurement: gene expression by L1000 assay

Increased expression (32):
- TSPAN13 (tetraspanin 13)
- DSP (desmoplakin)
- JAG1 (jagged canonical Notch ligand 1)
- RGS2 (regulator of G protein signaling 2)
- EMP1 (epithelial membrane protein 1)
- CRISP3 (cysteine rich secretory protein 3)
- AKR1C3 (aldo-keto reductase family 1 member C3)
- GLUL (glutamate-ammonia ligase)
- CLU (clusterin)
- IL1R1 (interleukin 1 receptor type 1)
- BMP2 (bone morphogenetic protein 2)
- RBP4 (retinol binding protein 4)
- CDC42 (cell division cycle 42)
- S100A8 (S100 calcium binding protein A8)
- COMP (cartilage oligomeric matrix protein)
- 1060P11.3
- ALDH1A1 (aldehyde dehydrogenase 1 family member A1)
- AGR2 (anterior gradient 2, protein disulphide isomerase family member)
- PCK1 (phosphoenolpyruvate carboxykinase 1)
- EZR (ezrin)
- SORBS1 (sorbin and SH3 domain containing 1)
- LYZ (lysozyme)
- CD24 (CD24 molecule)
- F2RL1 (F2R like trypsin receptor 1)
- MIR22HG (MIR22 host gene)
- TFF1 (trefoil factor 1)
- RAB11FIP1 (RAB11 family interacting protein 1)
- SULF1 (sulfatase 1)
- S100P (S100 calcium binding protein P)
- ENPP1 (ectonucleotide pyrophosphatase/phosphodiesterase 1)
- PLA2G2A (phospholipase A2 group IIA)
- TXNIP (thioredoxin interacting protein)

Decreased expression (36):
- BACE2 (beta-secretase 2)
- C2CD5 (C2 calcium dependent domain containing 5)
- CD58 (CD58 molecule)
- CSRP2 (cysteine and glycine rich protein 2)
- DNAJA3 (DnaJ heat shock protein family (Hsp40) member A3)
- GNAS (GNAS complex locus)
- GPX1 (glutathione peroxidase 1)
- GUSBP11 (GUSB pseudogene 11)
- IPO13 (importin 13)
- JMJD6 (jumonji domain containing 6, arginine demethylase and lysine hydroxylase)
- LAPTM4B (lysosomal protein transmembrane 4 beta)
- LY6E (lymphocyte antigen 6 family member E)
- MACF1 (microtubule actin crosslinking factor 1)
- MAGEA12 (MAGE family member A12)
- MAGEA3 (MAGE family member A3)
- MAGEA6 (MAGE family member A6)
- MET (MET proto-oncogene, receptor tyrosine kinase)
- MOCOS (molybdenum cofactor sulfurase)
- N4BP2L1 (NEDD4 binding protein 2 like 1)
- NEFL (neurofilament light chain)
- NRN1 (neuritin 1)
- NVL (nuclear VCP like)
- PFKP (phosphofructokinase, platelet)
- PLEKHA5 (pleckstrin homology domain containing A5)
- RAD51C (RAD51 paralog C)
- RNMT (RNA guanine-7 methyltransferase)
- RPA2 (replication protein A2)
- SERPINE2 (serpin family E member 2)
- SNCA (synuclein alpha)
- SPARC (secreted protein acidic and cysteine rich)
- STUB1 (STIP1 homology and U-box containing protein 1)
- TOMM20 (translocase of outer mitochondrial membrane 20)
- TOP2A (DNA topoisomerase II alpha)
- TRIP6 (thyroid hormone receptor interactor 6)
- TUBB6 (tubulin beta 6 class V)
- VCAN (versican)
